Gene list: CNKSR2
Species: Homo sapiens
Database: Harmonizome dataset LINCS L1000 CMAP CRISPR Knockout Consensus Signatures
Description: connector enhancer of kinase suppressor of Ras 2. This gene encodes a multidomain protein that functions as a scaffold protein to mediate the mitogen-activated protein kinase pathways downstream from Ras. This gene product is induced by vitamin D and inhibits apoptosis in certain cancer cells. It may also play a role in ternary complex assembly of synaptic proteins at the postsynaptic membrane and coupling of signal transduction to membrane/cytoskeletal remodeling. Multiple transcript variants encoding different isoforms have been found for this gene. [provided by RefSeq, Dec 2009] (NCBI Entrez Gene Database, 22866)
Link: https://ncbi.nlm.nih.gov/gene/22866
Set type: gene perturbation
Association: gene-gene associations by differential expression of gene A following perturbation of gene B
Measurement: gene expression by L1000 assay

Increased expression (243):
SERPINA1, TFF1, HS2ST1, APOD, DKK1, HSPB1, TUBB2A, KRT14, LEF1, EFHD1, HOXC6, LSM5, PCNA, CXCL14, NBPF10, CCL5, NFATC3, MT1G, LAMC2, IGFBP2, STXBP2, MGP, IGFBP5, UGT2B17, COL15A1,
TFF3, NT5E, DSP, MT1X, FABP1, BAG3, BGN, ACTA2, HEPH, AMIGO2, MMP11, CBX1, WSB1, TPD52L1, BCHE, HACD3, IFI27, SPRED2, PALLD, S100A10, PMP22, CD8A, KLRK1, KRT5, POLG2,
ACKR3, GZMK, F13A1, ITM2A, NFAT5, MERTK, CAPN3, FCGBP, COL5A2, CCNB1, NCOA3, GEM, UGT2B15, SAT1, SRSF1, CCL19, TOB2, MRPS30, GZMA, MTUS1, FRZB, GUSBP3, NOTCH2NLA, SNAI2, CA12,
GOLGA8A, CDC20, IKZF1, TSPAN7, HSPA1A, MT1H, ABCG1, GCH1, CDH17, RHOB, KRT17, GPM6A, C3AR1, SCUBE2, ADCY9, MSX1, MT1F, TNC, TRIB3, MT1HL1, SELENOP, DDAH1, PBLD, BTG1, PCSK6,
MAFB, DYSF, SERPINF1, PCLAF, RALB, VPS28, AQP3, RAMP1, CCN2, LGALS4, CD163, SLC20A1, ASPN, KMO, SLC31A2, CD14, INHBA, CPT1A, RGS4, XPO7, CMAHP, CD99, ZG16, SLC46A3, FN1,
ZC3HAV1, DCPH1, PLAU, HNMT, TOX3, USP32P2, MYO1B, MUC2, SMPDL3A, CREB3L2, POSTN, GAB2, EPCAM, DKFZP586I1420, MAF, CDK5RAP3, FNDC3B, HIP1R, ZMAT3, SERPING1, SLC39A6, CCNG2, NGRN, SATB2, QPRT,
TSC22D2, AHNAK, ALDH7A1, CLCA1, AMACR, GTF2H2B, FCER1G, MCAM, SLCO2B1, MAP7, ADGRG6, GABRP, HOPX, DEFA5, MAP1LC3B, SERPINB2, BLTP2, PROM1, TYMS, PLAAT3, KCTD5, FAM222B, ELF5, SOX4, CCL4,
KMT2A, TPD52, ACSL5, MARCKS, MT1E, PTCH1, LAMB1, GUCY2C, HSPB8, H2AX, INSR, RIN2, SNX1, CBS, OXA1L, CTSK, FERMT1, NOTCH2, ZEB2, OSBPL8, EIF4G1, GATA6, WASHC4, AREG, SIK1,
RHOBTB3, JAM3, CYP27B1, CHD7, GRAMD2B, FEZ1, NES, HSD11B2, NR2F2, VNN1, MCOLN1, SLC12A2, LUC7L3, RREB1, CTSV, CST7, MOB4, NKG7, SRC, PLOD2, BASP1, LOXL1, F2RL1, HOXC10, SCGB2A2,
CCNA2, IVNS1ABP, HSPA2, ESR1, CUX1, KLF4, KLF2, IRS1, SYNE1, CNR1, SLC27A2, CCL13, CERS2, S100A2, GSN, GRB2, CSRP1, CDH1

Decreased expression (226):
SSBP2, FIS1, KRT7, LTF, SLPI, RPS4Y1, NEBL, GNAS, NPTX2, KRT13, ADO, SDC1, CYP4B1, TSPYL5, NMU, PPP1R3C, GPX1, TGM2, MDK, TACSTD2, CHI3L1, HMGCS1, NTS, PITX3, CFB,
ID1, SOX11, BMP7, CLGN, PITX1, EGFL6, BHLHE41, NIBAN1, LAMP3, S100A8, FGFR3, DHRS3, EIF5A, MME, SPAG16, CDC42, ZNF185, S100A7, POLR2L, DIPK1A, TPM4, TFRC, TIMM9, TMEM45A, PLBD1,
DHCR24, GUCY1A1, ABCC4, CHAC1, POLR2I, CETN2, TXNDC9, PRKAR2B, AKR1B10, PEA15, SORL1, MLF1, SCGB1A1, CLEC7A, CA2, RNH1, PCSK1N, PGD, CD59, MB, FOLR1, P3H2, COG7, ANOS1, HPGD,
TNFSF10, PSCA, HHEX, CKAP4, MAL, TRIM29, RETREG1, AUTS2, MEOX2, ASNS, LGMN, NEFH, DDR2, MBOAT7, DUOX2, PDIA3, ACP5, OIP5, COPS7A, KRT19, LOX, CD40, CALML5, BBOX1, SHOX2,
PDZK1IP1, RSAD2, DLST, SLC7A11, PEG10, CEBPG, BIRC5, NSDHL, LIMCH1, PRDX2, SSR4, IL7R, IGFBP6, MEIS2, OAS1, FUT8, ALOX5, BST2, MYBPC1, JCHAIN, PNMA2, HERC6, FCER1A, FBXO11, SPON1,
GPC4, TAGLN2, TM4SF1, NQO1, XYLT1, SCEL, GPC3, PTN, FABP7, LST1, TNNT1, ALDH3B2, IFI44L, PRUNE2, PENK, GSTT1, IFI44, PPL, DEPP1, KCNK3, CYB5A, RAD23B, CXCL8, DDOST, LCN2,
MOXD1, SLC22A4, RAB11FIP1, TJP2, PTP4A3, RGS1, GJA1, NRIP3, IFITM3, TNS3, TFPI2, RLIG1, CRYM, TNFAIP6, OLFML2A, ALDH3A1, G6PD, PPBP, LGALS13, CD52, CDH6, HYOU1, GFRA1, BCAT2, NANS,
IFI6, MSLN, CEP15, PRSS8, FASN, SOX17, CDK14, DLGAP5, RFC2, CLU, GALNT7, NR1D2, EGR2, HMBS, KCNJ15, CEMIP, DNAJB6, FPGS, ROBO1, IFIT1, AURKB, FABP6, FLRT3, PLP1, PXDN,
TMEM165, FMO2, EXT1, BMP2, HIRA, ITGBL1, STMN2, FABP5, IFRD2, GGTLC1, AHNAK2, MSMO1, LPAR6, PAK1, CSTA, TAPBP, DHRS2, CXCL12, VTCN1, ISOC2, NXN, CRABP2, DNTT, NLGN4X, ORC1,
DOK5
